Organism: Homo sapiens
Source: Enrichr library LINCS L1000 Chem Pert
Set type: genes differentially expressed after treatment with a drug or compound
Resource: https://clue.io/

Up-regulated or higher (37):
DICER1, ERLIN1, CD44, AMZ2, POLD4, NPC1, NALF2, HOMER2, PMM2, CAPRIN1, UBE2C, GLP2R, FN1, CCR9, UTP14A, MELK, TMEM97, FOXC2, HNF4G, HSPH1, LAP3, APOE, SH3BP5, ARMCX6, CRYGA,
BSPRY, C11orf71, MNAT1, RITA1, AASS, ZNF586, GDI2, IGHM, CLEC16A, ALDH3A1, HSP90B1, ADH5

Down-regulated or lower (21):
- ZNF783 (zinc finger protein 783)
- AK2 (adenylate kinase 2)
- PPIA (peptidylprolyl isomerase A)
- ZNHIT6 (zinc finger HIT-type containing 6)
- TALDO1 (transaldolase 1)
- ZNF79 (zinc finger protein 79)
- H2BC8 (H2B clustered histone 8)
- CLN5 (CLN5 lysosomal BMP synthase)
- EFCAB11 (EF-hand calcium binding domain 11)
- ZNF787 (zinc finger protein 787)
- KRT31 (keratin 31)
- LBP (lipopolysaccharide binding protein)
- MAPKAPK2 (MAPK activated protein kinase 2)
- CAST (calpastatin)
- ZNHIT3 (zinc finger HIT-type containing 3)
- RABEPK (Rab9 effector protein with kelch motifs)
- PPP2R5D (protein phosphatase 2 regulatory subunit B'delta)
- ZNHIT2 (zinc finger HIT-type containing 2)
- ANAPC5 (anaphase promoting complex subunit 5)
- DTNA (dystrobrevin alpha)
- TANC2 (tetratricopeptide repeat, ankyrin repeat and coiled-coil containing 2)

Gene set: CPC013 HT29 6H-bg fa 0953-10.0
